# Evxl experiment 205

Organism: Mus musculus
Source: LncRNA2Target, expression changes after lncRNA knockdown or overexpression

Genes that go up (1012):
Or8k27 A730036I17Rik Cyp2f2 Gm5860 Obox8 Ptprtos Pcdhb13 Depp1 Rpl17-ps4 n-TSaga9 Lrrn3 Tnfsf13b Gm40438 Gm20426 Gm30346 Gtf2a1l Cbr2 Obox6 Vmn2r128 Gm19719 Vsig1 Gm4875 Cox4i2 D830039M14Rik Slco2b1
Tnn Gm43707 Rps2-ps13 Gm8815 Gm32552 4930432E11Rik Nek10 Vmn1r45 Gm9085 9530078K11Rik H2-M10.2 A930023M06Rik Gm29454 Gm15091 A530095I07Rik Slc22a13 1700039M10Rik Il9r Gm15128 Gm14264 Gm4780 4930557F10Rik Gm4208 Amotl2 Nell1
B230312C02Rik 4930506A18Rik Rps19-ps10 Oaz2-ps Gm8705 Pdpn Gm16574 Cyp2c29 Clec2l Gm1070 Abi3bp Gm12684 Mgst2 Apol9a Slc5a12 Cc2d2b Chkb Rslcan18 A330074H02Rik H3f3a-ps1 6030468B19Rik Mir6909 Minar2 H3f3c Fam237a
Gm5224 Gpr149 Gm9260 Dbil5 Chrdl1 Sox5 Gm15458 Gm33994 Iigp1c Spocd1 Gm13680 Arf4os Acvr1c Gm5740 Gm15234 Gm6226 Spata25 Or10v1 Ndufaf8 Gsdmc4 Gm46336 Tcap C630028M04Rik Gm25640 Gm13543
4930586N03Rik Mir302b D830036C21Rik Kbtbd3 Tmem254 Mir1932 Capg Gm15217 Gm4319 BC049715 Itpa-ps1 Gm17137 Gm26911 Npy5r Trf Tmem86a Gm13001 Cpne1 Cps1 Gm45752 Slitrk4 Gm7079 Il1rl1 Gm6781 Icam2
Spata21 Gm9836 Gm20789 Kcnip1 Krtap5-22 Gm9517 Gm15510 Sh2d1b2 1700020N01Rik Gypa Gm18407 4930579F01Rik E330037G11Rik 5730403I07Rik Esr1 Gm26947 Tfap2b 4930578M07Rik Krt86 Fgf2os Lrrc43 Mir27a Sh2d2a Gm12289 Pyy
Cryba2 5033425B01Rik Gm12865 Gm13223 Gm16299 Gm9922 Ptprh AW047730 Gpr55 Gm17981 Gm10300 Atp8b4 Mir1943 Drgx Stard4 Cd209g Trim7 Gm20753 Gm15860 Or9a7 Vdac3-ps1 8030423F21Rik Zfp652os Elapor1 Pgam1-ps1
Gm29383 Ggt6 Gm29152 Nyap1 Gm26802 Gm16288 Npvf Mir5119 Pkd1l3 Tdpoz4 Gm47692 Alyreffm2 1700036A12Rik Klhl41 Gm28523 Tlr12 Gm4903 Gm10356 Acod1 4933430L12Rik Vps37c Gm10250 Gm31614 Cyp2d41-ps Pla2g2e
Idi1-ps2 Psmb6-ps Gm6044 Nlrp4c Gm13370 Or12d2 Gsto2 Galntl6 Gm11399 Ctse Tgtp2 Ankfn1 Ube3d Tafa1 Gm7712 Tmem236 A230052G05Rik Gm9874 6030407O03Rik Gm31026 Ncf1 Cd300e Ascl3 Gm11545 Pnp
Pcdhac1 Ugt2b36 Dpep1 Gjb6 Nudt8 Gm30835 Gm17315 B230322F03Rik Hoxd3os1 Gm31374 Gm6141 Vax2os Gm12340 Gm4134 Scarna9 Gm2451 Lyzl4 Hectd2os Gm6960 Gm13715 Phox2bos Mamdc2 4930470G03Rik Tnfrsf26 AI847159
9430062P05Rik Mir7664 Gipr C030032O16Rik Mir7647 Zfp957 Nalf1 Vps25 Mhrt Itih6 Tes3-ps 4930483J18Rik Fkbp15 Gsx1 Six3os1 Gm11978 Trav4-3 Gm26679 Mir7031 Gm14963 Gm7229 Ifna4 Trat1 Gm19514 6330418K02Rik
Gm17821 Fut2 Rpl21-ps7 Mtag2 Ntsr2 Spmip11 Atg13 Trav6d-7 Pax6os1 Ctnna3 Cwh43 Gm3194 4933424L21Rik F11 8430423G03Rik Snord110 Chp2 4930535I16Rik Gm18665 1700041G16Rik Ecscr 3010001F23Rik Gm10109 Gm36328 1700025N23Rik
Csf3 Tbc1d21 Spata32 Or7g21 Gm8624 Gm6606 Rpl35a-ps6 5330431K02Rik Slfn3 Krt2 Rpl17-ps5 Cd209f Tie1 Gm12356 Selenok-ps1 a Ankdd1a Gm16149 Gm4540 Gm11377 Mccc1os Mir2137 Gm15418 Gm20752 Gm15631
Gm37662 Ccdc180 Gm30684 Rxfp2 Dao Rpl3l Gm28071 Gm12532 Arhgap8 Tecta Gm10584 Tldc2 Nme-ps1 Gm26564 Gimap1 Lgi1 Hoxd11 Nkg7 Shisal2a Mrps15 Gm7676 Rhbdl2 Cyp2ab1 Cpeb1os1 Nhlh2
2610300M13Rik Gm9961 Gm5912 Gm5614 BC053393 Nyap2 Gm14375 E530001F21Rik Gm11510 Gm14403 Cdh7 Myo1g Mir7093 Sec14l3 Gm8126 Iqch Fabp5l2 Gm6921 Rhox2a Gm3985 Gm9042 Pitx3 Htr6 Naprt Ube2v1
Gm35048 Gm19777 Gm11946 2310040G07Rik Chrng BC037032 Arid3a Pcdh12 Rps10-ps4 Mir3108 Gm14546 Gm17931 Luzp4 Hsd3b3 4933440M02Rik Gm12899 Rpl31-ps15 Tnfrsf11b Gm6419 Cox8c Duox2 Klk1b24 Gm8228 Ldhc Ct55
4930455G09Rik Snord15a Gm13360 Teddm1a Gm16049 Kcnk4 Mir7671 Kcnj6 Zeb1os1 Gm3800 Gm9 6030466F02Rik Taar9 Tpo Gm16481 C630004L07Rik Lrg1 A330041J22Rik Slc16a4 Gm14502 Ly6g6d Tssk1 Gm16221 4933403L11Rik Gm19583
Ccno Gm13594 Insl5 Zfp804b Gm13853 Zfp932 Gm16570 Gm7959 Usp46os2 4930404H11Rik Gm11793 Gm26555 Gm13429 9330020H09Rik Hnf1b Gabrr2 Gm30717 Zfp947 Gm2986 Esam Or12k8 Acot3 Lgals4 4933406J09Rik Neurog2
Gm26800 Gm36099 A430027C01Rik Olig2 Gm5425 2700069I18Rik Tubb2a-ps2 AY761185 Gm9621 Ncam2 4930480K02Rik 4933416I08Rik Snord58b Cr1l Platr26 Cd180 Gm3793 Pom121l2 Gm12390 Lctl Tob1 Ppp1r9b Gm15688 Abcb5 Bhmt
Gm5681 Yipf7 Gm12230 Arhgap20 Gm12724 E130102H24Rik Ovol3 Slc38a5 Gm14707 Gsx2 Hoxd3 Pou3f2 Il22ra2 Ddb1 Gm8425 Or11a6-ps1 Gm19951 G430095P16Rik 1810059H22Rik Havcr2 Mamstr Saxo5 Prss39 Fam90a1a Lilra5
4930513N20Rik Mir7060 Gm7664 Gm4974 Tmem233 Entpd4b Gm12220 Gapdh-ps15 Pabpc5 Gm17954 Gm13880 Gjd4 Gm8034 Slc22a2 Phkg2 A730020M07Rik Gm13415 0610005C13Rik 4930556N13Rik Gm44781 Cntnap3 AV026068 4933408N05Rik 1110028F18Rik Capn6
E330011M16Rik Gm16027 Hc Gm13171 4930542C12Rik Cp Slc3a1 Elane 1700021J08Rik Gm36070 Bmp3 Nkx2-1 Pcdhb5 Otoa 6530401F13Rik Gm14281 Mprip Gm32816 Scarna2 Pramel12 Lmnb1 Cldn2 Frey1 4930595D18Rik Gm11708
5033406O09Rik Ptprr Gm40910 Btn1a1 Rpl31-ps17 Gm13498 Gm32052 9530086O07Rik Mir6396 Gm5542 A430093F15Rik Wdr87 Cd244a Hoxb13 Mir133a-1hg Or6z7 Mir3473d Kcnd2 Tsks Gm12543 Adamts13 Or4p23 Gm16270 Srp54b Defb13
Gm44163 Gm13877 0610039K10Rik Il13 Kng1 Tmed3 Gm18041 Marco Or8b12c Gm5417 P2ry13 Gm16160 Garin2 Samsn1 Gm13772 Gm14491 Alpi Ccdc7b Gm8566 Mir6387 Ccl22 Neurod1 F730311O21Rik Gm7945 Gm18986
Gm13886 Gm4877 Zfp663 Gm12227 Cib3 Gm5864 Ccer2 Gm7067 Serpina3j Or9a4 A330023F24Rik Ctla4 Obox3-ps7 Dnah2os Obox5 Gm40977 Gm13651 Il17c Wfdc6a Rarb Gm16332 Gm5473 Rps12-ps19 Adam33 Or10q1
Gm7599 Gm7763 Gm38941 2410080I02Rik Gm13201 Lonrf2 Gm9369 Gm38411 Gm6963 Gm29590 Gm31406 Gm19790 Gm36839 Gm10059 Gm30411 9330160F10Rik 4930533B01Rik Slc6a20b D130043K22Rik Pnmt Gm5527 4930584E12Rik 4930553P18Rik Itga2 Ces3b
2810433D01Rik mt-Co2 4930527A07Rik Vmn1r46 Gm26632 Cracr2b Atp13a4 Cnfn Gm10874 Gm6579 Gm17138 Cfap144 Kif19b 1600002D24Rik Gm11814 Slco6d1 Gm45620 AA623943 Gm18760 Gja4 Trbc2 Gm10522 1700030C14Rik Gm5363 Tmem253
Gm5422 Pla2g4f Gm33206 Tex19.2 Lrp13 Tbata Nlrp4a Gm12580 Apoc4 Gja5 Gm6035 Trim5 Gm26614 Grifin Gm36159 Bst1 C4a Gm8990 Art3 Hhatl Gm41031 Anks4b Gm20756 Gm17740 Cyp4a30-ps
Gm16322 Mir7660 Gm16471 Pax8 Gm7607 Iglv3 Gm12031 Scarletltr Nxpe1-ps Allc Bdkrb1 Gm5117 Ankrd22 Gm15722 Gm14637 Taar7d Gm7857 Gm16020 Or13a17 Hoxb3os Gm7609 1700047G07Rik Dbx1 Sprr2e 4930551L18Rik
Hba-ps4 Nr1i3 Mgam Gm15420 Tbr1 Gm11954 Bltp3a Gm32591 Mir8103 Gm17644 Magea4 Gm40437 A430110C17Rik Gm46369 Mir329 Nt5c1b Gm5922 Crhr1 Hsd3b6 Cnmd Igkv4-63 Or10d5 5730437C11Rik Gm29083 4930593A02Rik
Gm7452 Gm11266 Gm21388 Gm8173 Csf2ra Trim38 Gm6822 Garin5b Ttll7 Lgals7 Mageb7-ps Spaca7b Psma5-ps Rpl21-ps3 A530053M12Rik Ak7 Gm4482 Xntrpc Mir6979 Slc1a1 Cmtm1 Iqcn Hp Qrfprl BC025446
Gm33178 Med9os Mir7211 Cfap54 Bpifb2 Arg1 Npepl1 Smarca5-ps Pdha2 Gm14828 Rab10 Lbhd2 6720464F23Rik Tmprss11d Dhcr24 9530052C20Rik Zglp1 Gm7890 4933439N14Rik Reg4 Gm9309 Dsg3 Smpx Agbl4 Calml4
Grm4 Cd84 Gm26739 H2bc23 Gm42109 Tuba5-ps Gm29968 Gm29642 Gm35702 4930555A03Rik Kcnh5 BC042761 Gm33016 Gm9497 Sdc4 Gm12104 Ccdc175 Mir26a-1 Gm28836 Lim2 Mir7655 Gm7132 Adam4 Gm6108 Tnnc1
Cyp4x1os Tlx1 Gm15737 Zfp456 Gm17089 Dmp1 Gm26763 Gm9797 Pappa2 4933431K23Rik Six4 Mug1 Gm9252 Gm15345 Gm7627 Amdhd2 Gm40773 Gm16260 Gm10684 Cela2a Grap Cth Gm10390 2700046A07Rik Arx
Ptpn13 Gm13586 Txndc2 1700029H14Rik Gm13857 E230020A03Rik Chrna10 Spaca4 Gm29486 H2af-ps2 Dnah7a Mpc1l Gm10563 Gm7562 Gfy Gm4787 D630044L22Rik Tnfaip8l3 Hsd3b1 Cped1 Gm9343 Otop2 4933425M03Rik S100a14 Igkv4-62
Pcdha12 Lingo2 Gm5699 4833403J16Rik Atp10b Gjb1 Wfikkn2 Polr2k-ps Gp6 Gm16348 Gm13400 Gvin4 Gimap4 A930017M01Rik Gm31045 Gm18588 Gm17068 Gm15389 Redrum S1pr1 Mir212 A730081D07Rik Gm10120 Nlrp14 Dnmt3a-ps1
1700030M09Rik Sprn Gm33929 9430064I24Rik Mycs Ccer1 Gm18132 5430401F13Rik Capn9 Zdhhc22 Or1o1 Gm45910 1810024B03Rik Gm30055 Gm8282 Nts Muc15 Tekt5 Cfap276 Gm13841 Gm13127 Rapgef3os2 Trmt112-ps2 Ccl27b Gm6639
A030005L19Rik Gm10463 1700112D23Rik Bpi Pxdn Ceacam20 4930447K03Rik 9230105E05Rik Atxn7l1os2 Calcoco2 Gm9570 Rbks Gm29611 Cd52 Gm34263 Ankrd55 Gm9939 3110006O06Rik Lmo3 Cypt3 Usf2-ps1 Vmn2r-ps18 Znf41-ps Fezf2 Nmur1
Psmf1 Tshb Gm8412 Gm6254 Gm31415 Tagln2 Ly6c2 Gm35618 Tnni3 Cyp4a10 Muc4 Crybb1 Gm6992 Zfp968-ps Rpl31-ps10 Adgrf3 Tmsb15b1 Gm5853 Gm6275 B130024G19Rik Hapstr2 Cyp1a2 Gm7774 Gm36262 4732414G09Rik
Gm17235 Ptpn20 Gm8873 Gm16701 Gm30674 Gm17973 Gm15904 Vmn2r1 Gm7979 Spn Gm2044 Idi2l Gm14372 Gm30122 Gm7940 Gm10369 Kcnj11 Rnase1 Gm36495 Resp18 Treml6 H3c15 Mir7-1 Nckap1l Gm12411
Gm11701 Tex13d Vmn1r189 Trim75 Lsr Gm6563 AU015791 Lrrtm2 Gm34574 Clec2f Gm16073 Plac9

Genes that go down (272):
Gm7701 Mypop Mlf1 Cd34 Rpl18a Lrrc39 Zfp1005 Gm12799 Eif4g2 Eif4b Vmn1r47 Ms4a7 Pabpc1 Nrbp2 Hnrnpm Abhd12b Gm11743 Erich6 Pik3r6 Fgf21 Lbhd1 Fcer1g Ces2c 1700101I11Rik Spock1
9430024E24Rik Canx Sim1 Efcab10 Scarna13 Egln1 F2 Rhbg Fgf2 Eno1 Gm7997 Sox14 2300009A05Rik Mill2 Zc2hc1c Plekhs1 Igsf6 Usp1 Gm20621 Igfbp1 Ppia Flrt1 Mir7052 Gm8407 Sphkap
Pcdhb6 Cep43 Vill St6galnac3 Crygb Idh3b Dsel Gm16209 Exoc1 Ankrd35 Mybph Hpse Trnau1ap Slc25a39 Lsm12 Tnr Galr1 Raver2 Drd3 Tnnt2 Pramel18 U2af1l4 Traf3ip2os1 Glra4 Etfa
Gm31432 Irx5 Fgf12 Oip5 Il3 Rpl34-ps2 Ubfd1 Alkbh3os1 Chsy1 Rad21l Rps2 Rnasel Npy1r Adra1a Inpp5k Trmt11 9130017K11Rik Htr2b Hcn1 Ppbp Gprc5d Magea7-ps Clca3b Pik3cg Them7
Gm5512 Ppil6 Rab3c Gnai2 Aass 4930535L15Rik Emc8 Cdrt4 Capn12 B3galt1 Lrrtm3 Csf3r Gpd1 Klk4 Ppp1r7 Fgf16 Ptpn22 Tal2 Stbd1 Alx1 Fbxo22 Card6 Irx3 Ramacl Bhlha15
Rpl10-ps3 Pacrg 1110028F11Rik Lgr5 Bvht Aif1l Gm36634 C1qtnf2 Khdc1b Gm8991 Itgb6 Apoa1 2310010J17Rik Igf1 Nek5 Igsf5 Fam131a Ddx17 Gm7816 Gm7285 Gm5555 Zfp984 Gla Sgk1 Tyrp1
Gnb3 Gm11599 Snrpa Pcdha5 Dnaaf19 Arnt Abi2 Slfn10 Cadm2 9330111N05Rik Gm13029 En2 Ube2l3 Xlr4c Tfap2e Slc24a5 Nkiras1 Gm39363 Tmem235 A430035B10Rik Snord23 Prrg1 Gm20768 9130008F23Rik Jmjd7
Naa15 Chst3 Zscan4-ps1 Tmem203 Gm40879 C230096K16Rik Olig1 Zfp799 Elovl3 D5Ertd605e 8030474K03Rik Cd302 Spata45 Hspa1l Gm6081 Uri1 Srgap2 Gp1bb Mucl1 Dlx1 H2ac11 Rpl10-ps5 Muc17 AW011738 Pvrig
Cpt1b Garem1 Gbp5 Gm7862 Tbpl1 Mrpl39 Timm50 Gm36635 A530016L24Rik Pdcd11 Vmn2r-ps103 Spag16 Scn4b 4930526L06Rik Rhov Btf3-ps1 Mir3072 Gm4149 Tmc2 Gm20548 Gm6685 Vaultrc5 Eif3a Vps35 Trim80
Mnx1 Cmtm4 Tug1 Lrrc71 Kcna6 Mir7651 Kyat3 Moap1 Gm7461 Tex35 Cers5 4833412C05Rik Cnep1r1 Gm3252 Aicda Gm1976 Samd3 Gm16581 Ece2 Entpd1 Lnp1 Pde6a Gm12174 Gm9776 Batf2
Tssk2 4933427D06Rik Sstr5 Csf2rb2 Il22ra1 Gm3453 Gm13240 Fgf9 Dgkd Efhd1 Taco1os Tbx5 Six6 Hmgb1-ps4 A730071L15Rik E230001N04Rik Rpl4 Gabra5 Lrfn5 Mageb3 Rpl32 D730003I15Rik
